CCL2
Homo sapiens, Enrichr library LINCS L1000 CRISPR KO Consensus Sigs

Set type: genes differentially expressed after knockdown, knockout, mutation or overexpression of the named gene
Resource: https://maayanlab.cloud/sigcom-lincs/#/Download

Up-regulated or higher (248):
ABCG2, ACTA1, ACTG2, ADCY9, ADGRG6, AHNAK, AHNAK2, AK5, AKR1B1, ALDH1B1, AMIGO2, ANXA6, APBB2, ARNT2, ASPH, ATP9A, AUTS2, BAG2, BAMBI, BARD1, BSG, BSPRY, BST2, BTF3, CAB39,
CALD1, CAMK2N1, CARHSP1, CAST, CCL20, CCL5, CCN1, CCNB1, CCNF, CDCA4, CDKN1C, CEACAM7, CEP55, CHEK1, CHPT1, CIB1, CLC, CLCA4, CLDN3, CLEC11A, CLEC2B, COL10A1, COLEC12, COTL1, CRABP1,
CRYM, CSNK1E, CTSB, CX3CR1, CXCL10, CXCL2, CXCL3, CXCL5, CXCL8, CXCR4, DAZAP1, DCTPP1, DEK, DES, DIO2, DKK3, DSP, EEF1A2, EIF3L, EIF5A, EPHB4, ERAP2, ETNPPL, EVI2A, FAM114A1,
FANCE, FERMT2, FGF13, FGFR3, FHL1, FOXD1, FOXE1, FOXG1, FXR1, FZD7, GAD1, GAPDH, GAS1, GATA2, GNAL, GNG11, GNPTAB, GOLGA8H, GOLM1, GPNMB, GPX2, GREM1, GSTO1, HEBP2, HEY1,
HHEX, HK2, HMG20B, HMGA2, HNRNPA0, HOMER1, HOXA10, HSD17B6, HSPA2, HSPA6, ID1, IFI16, IGF1R, IGF2BP3, IL7R, IRF2, KCNMB1, KCTD5, KLHL9, LAMA4, LAMB1, LAMP5, LBR, LEF1, LGALS1,
LMOD1, LOXL2, LRP4, LY6E, MAGEA12, MARCKSL1, MB, MCUB, MCUR1, MDK, MEST, MET, METTL9, MEX3D, MICALL1, MID1, MMP14, MTMR11, MYH11, NCAM1, NDRG2, NETO2, NKX3-1, NQO1, NR3C1,
NRN1, NTAN1, OPHN1, PABPC3, PAK1, PBX3, PCLO, PCNA, PCP4, PDAP1, PDE8B, PDGFRL, PDLIM3, PDP1, PEG3, PHYH, PIMREG, PLAC8, PLCB4, PLK1, PLN, PLOD2, PLPP2, PLXNC1, PMM2,
POGLUT2, POMZP3, PON2, PPP1R9A, PPP2R5C, PWP1, PXMP2, RAB23, RAB31, RAI14, RANBP1, RBM34, RGS1, RGS10, RNF128, RNF130, RNF144A, RPA3, RPS6KA5, RYR3, SALL1, SCD5, SDC1, SDC2, SEMA6A,
SF3A2, SIM2, SLC26A2, SLIT2, SMAGP, SMTN, SNAP25, SNCA, SPOCK1, SPRR3, ST6GALNAC2, STAP2, STC1, STEAP1, SUCLG2, SULF1, SUPV3L1, SVIL, SYNM, SYT1, TAC1, TBC1D4, TBX3, TCIM, TCN1,
TCTN2, TESK1, TGFB1I1, TMEM158, TMEM243, TMSB15A, TNNT1, TPBG, TPM2, TRIP13, TSPAN1, TUBB6, TWIST1, TYMS, UCK2, UNG, VDAC1, VIM, VLDLR, VPS35, VRK2, WNT5A, YWHAE

Down-regulated or lower (242):
SPINT2, NPR1, PELI2, PLCB1, ELL2, SPON1, FLRT3, CDO1, TENT4A, PTPRE, SFTPB, GSTA4, GADD45A, NPR3, CSF3R, GSTA1, RAB1A, FTH1, PELI1, CIAPIN1, RPL10, SLC7A7, P4HTM, TNFRSF11B, PPIF,
NRIP1, CD40, EXT1, SOX11, SFTPD, PER2, CDH6, SV2A, GPX3, CREB5, RCAN1, MAN1A1, SMPDL3A, DNM1L, BLVRB, RAB33A, ELOVL5, KRT19, SCRG1, MAGEH1, CD46, SEC14L1, ADIRF, ZBTB16, PGD,
DHDDS, BTG2, JAK1, SERPINA3, CPE, TOP1, ADA2, SLC37A4, AADAC, SQLE, SLC15A2, CST7, CFB, PER1, INAVA, REG1B, UFM1, SERPINA1, VTCN1, UBR4, COL3A1, SUCO, REG3A, VWA5A, ZBTB1,
IFI27, SNX11, SYNGR2, MT1M, ANK2, DENND2D, PRTN3, FGG, SLC4A1, HSD11B1, HBD, LGR5, CLTB, RGCC, TRIB2, APOD, PENK, CCL17, IRS2, SCN3A, FGA, PTGER2, REC8, AOC1, CYP1B1,
RELB, WBP2, IL1R1, SYBU, AKR1C3, REEP5, WLS, AGL, PRKCI, LAMP3, FASN, ITGAV, TSPAN8, AQP3, ASS1, ERBB4, PLD3, REG1A, HGD, FGF14, FRY, LUM, PTPRK, ACAT2, ABLIM1,
NPY1R, IL13RA2, CYB5A, NDFIP1, LGALS3BP, ANPEP, EMP1, EPS8, SMG7, FCER2, GSE1, SELENOP, SORT1, NEU1, DNAJC12, AKR1C1, CHI3L1, CDR2L, SPRED2, STK38L, EPHA4, TMT1A, PDGFRA, DCN, MTRR,
SOCS1, COL11A1, KLK5, FCGRT, DHRS2, BCL6, CFD, KLF10, OSBPL10, CPM, TSPYL5, CSTA, C1S, DEFB1, CD1E, GRB7, PLEKHM1, DRC9, LRP8, DAAM1, TMEM176B, PDZK1, CD59, PGC, NISCH,
SLC17A9, TIMP3, MAMLD1, NNT, CYP4B1, HSD17B12, SCNN1A, ZC3H12A, SLC5A6, ATP11B, PLEKHF2, IFI44L, YTHDF1, YPEL5, FXYD3, ITGAM, DHCR24, APOA1, TLR4, GLS, TOB1, OBSL1, GALNT3, PRP4K, AKR1C2,
LYST, CLU, ZMIZ1, SPINK2, CRYL1, MBNL2, SLC1A1, MSLN, NPY, AREG, EPHB6, RGS13, IGFBP2, PEG10, KMO, EGR2, CDA, CHAC1, AHSP, NR1H2, SGMS1, CTSE, ALOX15B, PREPL, LSM5,
PTPRG, ATP2A3, TARBP1, DEPP1, PPP1R15A, SLC2A5, TNFSF10, KIF21B, TFRC, SLC35D1, ACKR1, ATP2C1, DHRS11, MUC1, TMEM100, FOLR1, PCMTD2
